Gene set: Dantron
Species: Homo sapiens
Database: Enrichr library LINCS L1000 Chem Pert Consensus Sigs
Set type: genes differentially expressed after treatment with a drug or compound
Resource: https://maayanlab.cloud/sigcom-lincs/#/Download

Up-regulated or higher (242):
THBS1, CCL19, ASRGL1, AP5M1, SLC4A4, CCL20, EMCN, ADGRL4, STAR, EGR3, PDZRN3, FRAT2, VTI1B, ENPP4, EPHB4, FLT1, PFKP, DCN, ACAA2, BRD3, CHST2, ADGRL2, VWF, SPOCK1, DHRS9,
MPC1, HNRNPAB, GNA14, NPEPL1, GJA1, BCAS1, PARVB, ADO, ACOX2, PPP2R3C, UBAC1, CDC42EP3, FHL2, DLD, MREG, SEMA5A, TLR5, AHNAK, GASK1B, PHYH, NID2, THSD7A, BPIFA1, CADPS2, RGS5,
AKR1C3, HLA-DPB1, UCHL1, SYT17, EMP1, PPFIBP2, LOX, CLDN10, NUAK1, PTPRD, MEX3D, AKAP12, ACKR3, MTUS1, PAEP, CDC42BPB, ACAT1, TLR4, TXNDC9, SLC3A1, FBP1, S100A2, BCL2L2, SH3BP4, PALMD,
TOX3, RPS6KA2, INSR, OXA1L, NACC2, ETHE1, EPS8, VCAN, BHLHE41, PDGFRA, FGR, GIMAP4, RHCG, TM9SF3, DGLUCY, HIGD2A, KCTD12, SPON1, HOXA10, SCNN1A, OGDHL, CPT1A, BMP6, TCIM, NCOR2,
NAV2, TSPO, NAP1L3, NOX4, SORBS3, DNAJB6, NEBL, TFDP1, IGF1, QPCT, LY86, NTRK2, VLDLR, SLC1A1, ST6GAL1, TRIB1, CEACAM7, CXCL6, GOLM1, IFRD2, MMP14, GPX1, NR3C2, FILIP1L, SATB2,
SGK1, CLCA4, CAST, PEG3, TUBB6, TSPAN1, CRIP1, IRF6, IL6, WDR7, FOXO1, TFPI2, NOTCH3, COPS2, DYNLT3, CEACAM5, PLPP3, ANG, DEFB1, CXCL1, CRYM, MRPS2, PCGF2, RGS4, BTBD3,
ZDHHC6, PTCH1, EPHX1, MMP12, KLF2, ABL1, HNMT, MECOM, NPTX2, FIS1, MPZL2, UQCRC1, PLCL1, DACT1, ZMIZ1, PTGIS, STXBP2, PODXL, CYTIP, VDR, IRS2, CIAO3, JAG1, ADH1C, GREM1,
HMGA1, PEX11B, TSPYL5, GRB14, CCN2, TFF1, IMPDH2, MET, MARCKS, TCF4, CD93, CDK14, CDH5, SLCO2A1, ADAMDEC1, TUFM, PCLO, EGR2, ABCA8, HSPA2, FOSB, FZD5, CXCL9, ATP6V1D, CCL4,
CD55, FHOD3, IMPA2, MAFB, COX7A1, TMPRSS4, PITPNC1, CSGALNACT1, FXYD6, OLFM1, CLDN8, PSD3, SRGN, PBX3, CCR1, AKR1C2, TNS1, DLG3, PAPSS2, MGLL, KLF4, LEFTY1, WNT5A, SPINK5, MAOA,
ADGRF5, MUC4, MAGI2, GSTP1, SUCLG2, CA2, NVL, PYGB, ACSL1, FOXN3, NRP1, PLAT, GPI, NEDD4L, APOO, TCTA, ARMCX2

Down-regulated or lower (243):
AAMDC, ABAT, ACAT2, ACSS3, ACTB, ACTN1, ADA, ADGRG2, AGT, AKAP8L, ALG8, ANGPT1, APOA1, APOA2, APOB, APOC3, AQP3, ARHGAP17, ARMCX6, ATAD2, ATF3, ATP5F1E, BEX3, CA3, CASP2,
CCDC86, CCNG2, CD8A, CD99, CDC20, CENPE, CFB, CFD, CHAC1, CHD7, CHEK1, CHI3L1, CLC, CLU, COCH, COL4A5, COL4A6, CPA3, CRISP3, CSRP1, CST3, CTSG, DBI, DCT, DDIT3,
DEFA5, DGAT1, DHCR7, DKK1, DLX2, DNAJA1, DNAJA3, DNAJB1, DNAJC22, DSTN, EIF3H, ELF1, ELOB, ERAP2, ERP29, F2RL1, FABP7, FADS1, FAM117A, FDFT1, FOLR1, FST, GALNT3, GATA2, GBP2,
GGH, GLS, GMPR, GPR88, GSTM3, HAL, HAUS3, HBD, HERC5, HMGCS1, HMGN3, HOMER3, HP, HSD17B7, HSPA1A, HSPA6, HSPB8, HYOU1, IDI1, IFI35, IFI6, IFIT2, IFIT3, IFITM1, IFITM2,
IGF2BP3, IGFBP1, IGFBP2, IL11RA, IL32, INSIG1, IRF7, ITGB1BP1, ITK, JMJD6, KANK1, KCTD5, KDM3A, KIF14, KLHL21, KLK5, KRT10, KRT19, KRT23, KRT81, LAGE3, LAPTM4B, LCP1, LDOC1, LEF1,
LGALS3BP, LMO3, LPIN1, LRP8, LRRC37A3, LSS, LTBP1, LTF, LY6E, LYPD1, MAGEA1, MAGEA12, MAGEA3, MAGEA6, MAP7, MFAP4, MGAM, MICB, MLC1, MMP2, MSMO1, MYBL1, NAA16, NAA40, NCOA2,
NEDD4, NELL2, NSG1, OSR2, PCP4, PDGFC, PERP, PGGHG, PHLDA1, PLEKHB1, PMP22, PNMA8A, PPBP, PPP1R12A, PSMB9, PSPH, PTGDS, PTN, PTPN22, QPRT, RAB29, RAB8A, RBM26, RBM34, RBP1,
REG1A, REG3A, REL, RGS20, RNF43, RPS26, RPS4Y1, RRS1, RSAD2, RTN2, S100A10, SCAF11, SCGB1D2, SCGB2A2, SCML1, SDCBP, SEL1L3, SELENBP1, SELENOP, SERPING1, SERPINH1, SFI1, SKP2, SLC12A2, SLC24A3,
SLC27A2, SLC2A5, SLC5A6, SLN, SMIM7, SNRPD2, SOX9, SP140L, SPR, SQLE, SSR4, STUB1, SYNM, TARP, TENT5A, TFDP2, TGFBR3, THUMPD2, TIMCC, TM7SF2, TMEM106C, TMEM158, TMEM164, TNFSF4, TPBG,
TPD52L2, TPSAB1, TPSB2, TRANK1, TSPAN13, TTR, TUFT1, TYRP1, UBB, VPS72, WASF1, WASHC4, WT1, XPNPEP1, ZNF43, ZNF430, ZNF44, ZNF91
